# K562 M344 10NM 24H

Organism: Homo sapiens
Source: Enrichr library Sciplex Drug Perturbation Signatures 2025
Set type: genes differentially expressed after treatment with a drug or compound
Resource: https://jaspar.elixir.no/

Up-regulated or higher (499):
AAK1, ABCC5, ABI1, ACAD10, ACBD3, ACD, ACTG1, ACVR1, ADAMTS6, ADGRV1, ADNP2, AFF1, AFG1L, AHCYL1, AHI1, AKAP8L, ALDH1A2, ALKBH5, AMBRA1, ANGEL2, ANKIB1, ANKS1A, ANO10, AP1S2, AP2S1,
APLP2, APTX, ARFGEF1, ARHGAP12, ARHGAP21, ARPC5, ASPSCR1, ATP1A4, ATP2A2, ATP2A3, ATP2B1, ATP6V0A1, ATP9B, B2M, BABAM2, BAZ1B, BAZ2B, BBS9, BCAS3, BCL2L1, BICD1, BLMH, BMPR1A, BRD4, BRWD1,
BSG, BTBD9, C2CD3, CADM2, CALN1, CALR, CANX, CAPZA1, CBL, CCDC47, CCDC6, CCDC88A, CCT2, CCT7, CCT8, CD2AP, CD44, CD52, CD55, CD63, CD82, CDC42, CDC42BPB, CDKAL1, CEBPZ,
CENPE, CENPF, CEP152, CFAP97, CHCHD2, CHCHD3, CHD9, CHML, CLASP1, CLIP1, CLSTN1, CMIP, COPB1, COPE, COX8A, COXFA4, CPEB4, CRADD, CREB3L2, CREB5, CSNK1G2, CTCFL, CTSB, DCAF6, DCAF7,
DDX50, DDX56, DGLUCY, DHX9, DIAPH3, DIPK2A, DLG5, DLK1, DMD, DNAJC5, DNAJC9, DNMT1, DNPEP, DOCK2, DOCK8, DOCK9, DTL, DUT, DYM, ECE1, EDARADD, EDC3, EDEM3, EI24, EIF2S2,
ELOVL6, ENKUR, ENO1, ERBIN, ERC2, ERGIC1, ERGIC3, ERV3-1, ESYT1, EVI5, EXOC6, EXOC6B, EZR, F8, FAM168A, FAM178B, FAM184A, FASN, FBXL20, FBXO11, FBXO42, FBXO9, FCGR2A, FGF13, FGGY,
FHIT, FLNA, FNDC3B, FOXJ3, FOXP1, FSCN1, FTL, FYB1, G2E3, G3BP1, GABPA, GAD1, GALNT1, GALNT5, GAPDH, GFOD1, GGA3, GMCL1, GMPR, GNB1, GNGT1, GOLIM4, GOPC, GP6, GPC5,
GRAP2, GRB10, GRID1, GSR, GTF3C1, GYPE, H1-2, H2AC6, H2BC8, H3-3B, HADHA, HBA1, HBG1, HBG2, HIBADH, HIBCH, HID1, HIP1, HIPK2, HM13, HMGCS1, HNRNPF, HOOK2, HSDL2, HSP90AB1,
HSP90B1, HSPA5, IBTK, IL16, IL23R, IMMT, INPP5B, INSIG1, IQGAP2, ITCH, ITGA2B, ITSN1, KAT6B, KCNK1, KDELR2, KEL, KIAA0232, KIAA0319L, KIF13B, KLHDC10, KLHL8, KMT2A, KMT2C, KRT18, LARGE1,
LARP4B, LCLAT1, LDLR, LDLRAD3, LMAN1, LMAN2, LOC112694756, LONRF3, LPAR5, LRBA, LRP10, LRP12, LRRC4B, LTBP4, MACC1, MAML2, MAP3K3, MAP7, MAPKAP1, MARCHF3, MARCHF7, MCAM, MCF2L2, MECR, MED13L,
MED15, MEF2A, MEF2C, MFGE8, MGME1, MIER1, MINDY3, MKRN1, MLLT10, MON2, MOV10, MTDH, MUSK, MXI1, MYB, MYL4, MYO3B, NAV1, NCAM2, NCAPD3, NCOA6, NDUFV1, NEK9, NIBAN1, NOL11,
NOSTRIN, NPEPPS, NPRL3, NRDC, NUDT3, NUP133, OGA, OTUD5, P4HA1, PA2G4, PARD3, PCDH9, PCGF5, PCMT1, PCSK6, PDCD6IP, PDIA3, PDIA6, PEAK1, PHF20L1, PHYKPL, PIGN, PIK3CB, PJA2, PKM,
PKN1, PLA2G12A, PLCL1, PLEC, PLIN3, POM121, POTEF, PPARGC1B, PPIB, PPIH, PPP1R16B, PPP2R5C, PPP3CB, PPP4R1, PRAME, PRELID2, PRKCA, PRKCB, PRKCSH, PRKN, PRKRIP1, PROS1, PRR11, PTPN4, PTPRJ,
QRICH1, QSER1, RAB2A, RAB31, RAB6A, RABGAP1L, RACK1, RAD51B, RAI14, RALGAPA2, RASSF3, RAVER2, RBM6, RBSN, RDH11, REPS1, RHOG, RIPOR3, RNF181, RNF217, RPL12, RPL13A, RPL14, RPL15, RPL18,
RPL27, RPL35A, RPL7L1, RPL9, RPLP2, RPS10, RPS11, RPS14, RPS18, RPS2, RPS21, RPS23, RPS27A, RPS29, RPS3, RPS5, RPS6, RPS8, RPS9, RUNX1, RYBP, SACK1D, SACS, SASH1, SCD,
SCG3, SEL1L3, SERPINB6, SESN2, SET, SETD5, SF3B2, SFTPA2, SH3GL1, SIL1, SKI, SKIL, SLA2, SLC20A1, SLC22A23, SLC24A4, SLC25A1, SLC31A1, SLC45A4, SLC6A8, SLC7A11, SLC8B1, SLCO2B1, SLTM, SMAD2,
SMCHD1, SMG1, SMYD3, SNX9, SOAT2, SORCS1, SOS1, SPG11, SPPL3, SPTBN2, SQSTM1, SRGN, SRSF4, SSH2, SSR2, ST3GAL2, ST6GAL1, ST7L, STAG2, STAT5B, STAU2, STX18, SUGCT, SUPT16H, SUPT3H,
SYAP1, TAGLN2, TBC1D4, TBC1D5, TCF12, TENM1, TGFB1, TGFBR3, THOC2, TLK1, TLK2, TMED3, TMEM116, TMEM165, TMEM267, TMEM273, TMEM41A, TMPO, TNFAIP8, TOP2B, TOX4, TPK1, TPM3, TPR, TRAM1,
TRIP11, TRIR, TRPS1, TTC28, TUBA1C, TUBB6, UBA3, UBB, UBC, UBE2J2, UBE2O, UBE4A, UBL5, UHMK1, UIMC1, UNK, USP54, USP7, USP9X, UTP20, VEGFA, VPS50, VPS72, VWA8, WAPL,
WASF2, WDHD1, WNT5B, WT1, WWC2, XPC, XPO1, XPOT, YARS1, YES1, YIF1B, YME1L1, ZBTB20, ZCCHC7, ZHX1, ZMPSTE24, ZNF143, ZNF275, ZNF397, ZNF518A, ZNF609, ZNF644, ZRANB2, ZSWIM6

Down-regulated or lower (500):
AATF, ABCA7, ABHD12, ABHD18, ABHD3, ABL1, ACACA, ACTN1, ACTN4, ACTR3C, ADGRE5, ADIPOR2, ADSS2, AEBP2, AFG2A, AGPAT3, AHCTF1, AHNAK, AIG1, AKAP8, AKAP9, AKR1A1, AKR1B10, ANAPC7, ANK1,
ANK3, ANKRD11, ANKRD17, ANP32B, ANTXR2, ANXA7, AP3D1, ARHGAP11A, ARHGAP11B, ARID1B, ARL15, ARRB1, ASAP1, ASH1L, ASH2L, ASPH, ATAD2B, ATF7IP2, ATP2C1, ATP5F1C, ATXN2, AUH, AXIN1, B4GALT5, BAZ1A,
BBX, BCAT1, BCOR, BCR, BDP1, BPTF, BRAF, BRD9, BZW2, CA8, CARD11, CARS1, CASP8AP2, CD151, CDC27, CDC37, CDC42SE2, CDK12, CDK13, CDR2, CENPP, CEP104, CEP170, CEP295, CFLAR,
CHST11, CKAP5, CLASP2, CLOCK, CLPX, CNKSR3, CNOT1, CNTNAP2, COA1, COASY, COMMD10, COMT, COP1, CPED1, CSNK2A2, CTCF, CTDSPL2, CUL3, CUX1, CWC27, DCAF1, DCAF10, DCTN4, DCUN1D4, DDX24,
DENND1B, DENND5A, DHDDS, DHX15, DIAPH1, DIP2B, DLG1, DLGAP5, DNAJC11, DNM2, DOCK11, DROSHA, DSCAM, ECPAS, EEA1, EGLN1, EHMT1, EIF4EBP2, EIF4G1, ELF2, ELL, ELOVL5, ELP6, EMSY, EPC2,
EPS15, ERN1, ESRRB, ETF1, ETFA, EVL, EXOC4, FAF1, FAM13B, FAM193B, FBXL17, FBXO28, FBXW11, FBXW8, FDFT1, FDPS, FKBP15, FLOT1, FNBP4, FNIP2, FRRS1, FRYL, FUBP3, GAB2, GDA,
GLYR1, GNAI2, GNL2, GPBP1, GPBP1L1, GPR137, GSE1, GSPT1, GSTK1, GTF2I, GTF3C2, GTPBP10, HAT1, HDAC7, HDAC8, HERC4, HLCS, HLTF, HSP90AA1, HSPA9, HUWE1, ICAM1, IFT88, IGF2BP2, IGF2BP3,
IMMP2L, INO80, INTS9, IPO9, IQGAP1, ITFG1, JARID2, JMJD1C, KANTR, KCNK5, KCNQ5, KDM3B, KDM4B, KHDRBS1, KIF13A, KIF14, KIF18B, KIF21A, KIF2A, KIF4A, KLHDC4, KLHL23, KLHL5, KMT2E, KMT5B,
KPNA6, L2HGDH, LATS1, LCORL, LEPROT, LIAS, LIMD1, LIMS1, LMBR1, LPIN1, LRCH3, LRIF1, LSM12, LUC7L3, LYN, LYRM4, MACF1, MACROH2A1, MAP4K3, MAP4K4, MAPK1, MARK3, MAST2, MAST4, MAZ,
MBNL1, MCPH1, MCUR1, MED13, METTL15, METTL8, MFSD11, MFSD12, MIA3, MIDN, MKLN1, MLXIP, MOB1B, MORF4L2, MRPS27, MSH3, MSI2, MTCH2, MTHFD1L, MVD, MYBL2, MYH9, MYO18B, MYO1E, NAA25,
NAP1L1, NCKAP1, NCOA2, NCOA3, NCOR2, NEDD4, NEMF, NETO2, NF1, NF2, NFE2L2, NFIA, NGLY1, NKTR, NLN, NOL4L, NOL8, NOL9, NPAT, NR1H2, NR2C2, NSUN4, NUFIP2, NUP160, NUP205,
NUP54, NUP98, ODR4, OGDH, OGFOD3, OLA1, OSBPL9, P2RX1, PACSIN2, PAFAH1B1, PARN, PBRM1, PCCB, PCDHB16, PDE8A, PDLIM5, PDSS2, PGK1, PGPEP1, PHF20, PHIP, PHLPP1, PHTF2, PI4KA, PIAS1,
PIP4K2A, PLCB1, PLCD1, PLEKHA5, PLEKHB2, PLOD3, PMEPA1, POLR1B, POM121C, PPIP5K2, PPM1G, PPP1CA, PPP2R2A, PRC1, PREPL, PRKAA1, PRKAR2B, PRKD3, PRMT3, PRPF40A, PRRC2B, PSIP1, PSMD14, PSME4, PSMF1,
PTK2, PTPN2, PTPRB, PTRH2, PUS7, RAB11FIP1, RAB40C, RABEPK, RANBP1, RANBP10, RANGAP1, RAVER1, RBBP4, RBM14-RBM4, RCC1, RCC1L, RCOR3, REDIC1, REEP3, RICTOR, RIOK3, RNASE3, RNF145, RNF149, RNF19A,
RNF213, RNF216, RNF38, RNGTT, RPRD2, RPSA, RRAS2, RTN3, RUFY2, SAMD4A, SCAF4, SCAP, SCLT1, SCN9A, SDHAF3, SEC11A, SEC23A, SEMA3A, SEPTIN9, SERPINA2, SETD2, SFMBT2, SFPQ, SGMS1, SH2B3,
SIK2, SIK3, SIPA1L1, SLC23A1, SLC25A16, SLC25A21, SLC37A3, SLC38A9, SLC5A3, SMAD3, SMARCA4, SMIM44, SNAP29, SOX5, SOX6, SPAG9, SPG7, SPIDR, SPRED2, SPTBN1, SPTLC2, SRP72, SRPK2, SRRM2, SSBP2,
SSBP3, STARD7, STAT5A, STAT6, STIL, STIP1, STK24, STRIP2, STRN3, SUN1, SZRD1, TAB2, TAF1, TAF8, TANGO2, TAOK1, TAOK3, TASOR2, TAX1BP1, TBC1D14, TBCA, TBCE, TBCK, TBX18, TCF25,
TENT4A, TET1, TFCP2, TFPI, THOC1, TIAM2, TJP1, TNIK, TNRC18, TOP1, TPI1, TRAM2, TRAPPC9, TRIM27, TRIM28, TRIM33, TRMU, TRPM7, TSEN2, TTC27, TUBD1, TUBGCP4, TYK2, TYW1, UBE2H,
UBE2K, UBE2L3, UBE3C, UBE4B, UBN2, UBP1, UBR4, UBXN7, UCK2, UFD1, UPF3B, UQCRH, URB1, USP15, USP32, USP6NL, UVRAG, VAC14, VAPA, VARS1, VPS13B, VPS13D, VPS29, VTI1A, WAC,
WDR7, WDR70, WWOX, XKR3, XPO5, XRN1, YTHDF2, ZBTB5, ZC3H18, ZC3H3, ZC3H7B, ZCCHC10, ZCCHC17, ZDHHC17, ZFAND3, ZKSCAN1, ZNF124, ZNF207, ZNF24, ZNF280B, ZNF292, ZNF346, ZNF83, ZNF846, ZRANB3
